Organism: Homo sapiens
Source: Harmonizome dataset LINCS L1000 CMAP Signatures of Differentially Expressed Genes for Small Molecules
Set type: small molecule perturbation
Association: gene-small molecule associations by differential expression of gene following small molecule perturbation
Measurement: gene expression by L1000 assay

Increased expression (95):
- EIF4B (eukaryotic translation initiation factor 4B)
- DEPTOR (DEP domain containing MTOR interacting protein)
- SEL1L (SEL1L adaptor subunit of SYVN1 ubiquitin ligase)
- CLDN10 (claudin 10)
- EEIG1 (estrogen-induced osteoclastogenesis regulator 1)
- KRT19 (keratin 19)
- ADIRF (adipogenesis regulatory factor)
- ORAI3 (ORAI calcium release-activated calcium modulator 3)
- DAB2 (DAB adaptor protein 2)
- TPP1 (tripeptidyl peptidase 1)
- CITED2 (Cbp/p300 interacting transactivator with ED-rich tail 2)
- TXNIP (thioredoxin interacting protein)
- TRIM2 (tripartite motif containing 2)
- PCCA (propionyl-CoA carboxylase subunit alpha)
- CEMIP (cell migration inducing hyaluronidase 1)
- UBXN4 (UBX domain protein 4)
- ANKRD36B (ankyrin repeat domain 36B)
- SOCS2 (suppressor of cytokine signaling 2)
- ELF3 (E74 like ETS transcription factor 3)
- 1060P11.3
- FOLR1 (folate receptor alpha)
- NBPF10 (NBPF member 10)
- KLHL24 (kelch like family member 24)
- H2BC5 (H2B clustered histone 5)
- ELAPOR1 (endosome-lysosome associated apoptosis and autophagy regulator 1)
- CAT (catalase)
- A2M (alpha-2-macroglobulin)
- GALNT12 (polypeptide N-acetylgalactosaminyltransferase 12)
- MLPH (melanophilin)
- TRPM4 (transient receptor potential cation channel subfamily M member 4)
- ERBB3 (erb-b2 receptor tyrosine kinase 3)
- SCNN1A (sodium channel epithelial 1 subunit alpha)
- LAMP2 (lysosome associated membrane protein 2)
- PCMTD2 (protein-L-isoaspartate (D-aspartate) O-methyltransferase domain containing 2)
- CBR3 (carbonyl reductase 3)
- AGR2 (anterior gradient 2, protein disulphide isomerase family member)
- PRSS8 (serine protease 8)
- SELENOP (selenoprotein P)
- PLIN2 (perilipin 2)
- ACP5 (acid phosphatase 5, tartrate resistant)
- ANKRD10 (ankyrin repeat domain 10)
- CD55 (CD55 molecule (Cromer blood group))
- SYT1 (synaptotagmin 1)
- TPBG (trophoblast glycoprotein)
- ASCL1 (achaete-scute family bHLH transcription factor 1)
- MVP (major vault protein)
- HMOX1 (heme oxygenase 1)
- TOM1L1 (target of myb1 like 1 membrane trafficking protein)
- NIBAN1 (niban apoptosis regulator 1)
- LXN (latexin)
- ZNF652 (zinc finger protein 652)
- IGKV4-1 (immunoglobulin kappa variable 4-1)
- CD53 (CD53 molecule)
- OBSL1 (obscurin like cytoskeletal adaptor 1)
- ABCG1 (ATP binding cassette subfamily G member 1)
- KAT6B (lysine acetyltransferase 6B)
- NUCB2 (nucleobindin 2)
- XBP1 (X-box binding protein 1)
- BPIFA1 (BPI fold containing family A member 1)
- SRGN (serglycin)
- WIPI1 (WD repeat domain, phosphoinositide interacting 1)
- FXR1 (FMR1 autosomal homolog 1)
- TFF3 (trefoil factor 3)
- SPDEF (SAM pointed domain containing ETS transcription factor)
- WFDC2 (WAP four-disulfide core domain 2)
- N4BP2L2 (NEDD4 binding protein 2 like 2)
- ENPP4 (ectonucleotide pyrophosphatase/phosphodiesterase 4)
- SAT1 (spermidine/spermine N1-acetyltransferase 1)
- APOD (apolipoprotein D)
- SULT1A1 (sulfotransferase family 1A member 1)
- RNASE1 (ribonuclease A family member 1, pancreatic)
- RTN2 (reticulon 2)
- KRT18 (keratin 18)
- HSP90B1 (heat shock protein 90 beta family member 1)
- HADHA (hydroxyacyl-CoA dehydrogenase trifunctional multienzyme complex subunit alpha)
- CELF2 (CUGBP Elav-like family member 2)
- C14orf132 (chromosome 14 open reading frame 132)
- OLFML3 (olfactomedin like 3)
- MGLL (monoglyceride lipase)
- CYTIP (cytohesin 1 interacting protein)
- LAPTM4B (lysosomal protein transmembrane 4 beta)
- ENPP2 (ectonucleotide pyrophosphatase/phosphodiesterase 2)
- MAN1A1 (mannosidase alpha class 1A member 1)
- MCOLN1 (mucolipin TRP cation channel 1)
- FBP1 (fructose-bisphosphatase 1)
- QPRT (quinolinate phosphoribosyltransferase)
- RNASET2 (ribonuclease T2)
- DLK1 (delta like non-canonical Notch ligand 1)
- TPST2 (tyrosylprotein sulfotransferase 2)
- BTG1 (BTG anti-proliferation factor 1)
- SDCBP (syndecan binding protein)
- GRN (granulin precursor)
- EXPH5 (exophilin 5)
- UCP2 (uncoupling protein 2)
- DDB2 (damage specific DNA binding protein 2)

Decreased expression (83):
AKR1B10, AURKA, BIRC5, BMP2, CCL2, CCNA2, CCND1, CCNF, CD24, CDC25A, CDC42, CDC6, CDH2, CDK1, CDKN3, CEP55, CKS2, COL4A6, CORO1A, CXCL8, DCK, DLGAP5, EFEMP1, EMP1, FABP5,
FABP7, GAL, GBP1, GINS2, GPX3, HIGD1A, HOPX, IFRD2, IGL, KIF18B, KIF20A, KRT13, KRT14, KRT16, KRT17, KRT5, KRT6A, KRT6B, KRT7, KRT81, LUM, MAL, MCM10, MELK, MRTO4,
MT1X, MT2A, MYBL2, NOP16, ODC1, PBK, PI3, PLK1, POLE2, POSTN, PRKCD, PTGDS, RFC5, RRM2, S100A2, S100A7, SERPINB2, SERPINE1, SHCBP1, SLC25A13, SMC4, SPINK1, SPRR1A, SPRR1B, SRM,
SRSF6, TOP2A, TPM1, TRIP13, TUBA4A, TUBB2A, UBE2C, UBE2S

Gene list: BRD-K50168500_canertinib_SKBR3_24_h_3.33_um
